OGDH
Homo sapiens, Harmonizome dataset LINCS L1000 CMAP CRISPR Knockout Consensus Signatures

oxoglutarate (alpha-ketoglutarate) dehydrogenase (lipoamide). This gene encodes one subunit of the 2-oxoglutarate dehydrogenase complex. This complex catalyzes the overall conversion of 2-oxoglutarate (alpha-ketoglutarate) to succinyl-CoA and CO(2) during the Krebs cycle. The protein is located in the mitochondrial matrix and uses thiamine pyrophosphate as a cofactor. A congenital deficiency in 2-oxoglutarate dehydrogenase activity is believed to lead to hypotonia, metabolic acidosis, and hyperlactatemia. Alternative splicing results in multiple transcript variants encoding distinct isoforms.[provided by RefSeq, Sep 2009] (NCBI Entrez Gene Database, 4967)

Link: https://ncbi.nlm.nih.gov/gene/4967
Set type: gene perturbation
Association: gene-gene associations by differential expression of gene A following perturbation of gene B
Measurement: gene expression by L1000 assay

Increased expression (249):
ISG15, HSPA1A, MAGEA3, MX1, IRF7, TNIP1, MAGEA12, AK4, DDIT4, HSPA6, DHRS2, DNAJB2, CXCL8, IFIT1, IFIT3, MDK, TFF3, CDKN1A, TAGLN, QPRT, CASP10, ADM, COG7, MYBPC1, HMOX1,
PITX3, MT1E, MT1X, CRYAB, F3, SLC2A3, FSCN1, ATF3, CCN2, CBS, OAS2, PLXNB2, TRAF4, XAF1, ID3, LCN2, GRN, PGGHG, IFI44L, HSPB1, PIK3CD, IFI44, SCGB2A2, ZMAT3, ACTG2,
ISG20, C3, MT1G, SLPI, PIP, RNASET2, PROM1, IFI6, MX2, MAGEA1, CD70, HERC5, PHLDA2, NAMPT, SCGB2A1, H1-2, VTCN1, ALCAM, CRIP2, METRN, FLNA, PFKL, SPEN, GPM6B, HSPA2,
NCF2, TICAM1, RHOB, PALLD, LGALS1, HSPH1, ZNF91, EVL, MMP3, TUBB6, BIN1, SLC2A1, LGALS13, VPREB1, ACKR3, HOMER1, TNNC1, KRT15, RCAN1, TRIM29, IL1B, PLOD1, P4HA1, HERC6, RAB11FIP1,
ENO2, IFI35, ZMYM2, OASL, CSRP1, MT1F, ZKSCAN1, INHBA, MME, POLDIP2, PDLIM4, ACSL1, TRIM22, ANPEP, P4HA2, SASH1, PCOLCE, FXYD3, ETFB, SULT1A1, DENND5A, BNIP3, AK1, MT1H, ECM1,
OXTR, SULT1A2, TRIP6, WNT5A, CXCL5, IL32, SH3TC1, NEU1, SERPINA1, AHNAK, RPS6KA1, RRAS2, AGT, TMEM47, LIF, CCNF, MT1HL1, PLOD3, JMJD6, TMEM131L, RSAD2, COL7A1, RRAGA, VEGFA, IFIT2,
DSP, SLC2A10, PDZK1IP1, PIM1, OAS1, RRAD, ENO1, NCOR2, MAP4K4, DES, WNT5B, CD74, FERMT2, DIO2, KRT7, PI3, STC2, COL6A1, SYNGR3, ACTA1, TTC39A, TCL1A, MYL9, SLC67A1, CORO1C,
PARP12, PAMR1, ITGA5, ASS1, MARCKS, KLF9, CYP1A1, IGFBP5, SERPINH1, FEZ1, PLA2G2A, CSRP2, GAB2, ACTC1, CDK14, ENC1, POR, CNN1, LOX, KLK11, KLF6, TTN, USP18, FBN1, ABHD2,
BST2, LHFPL6, CRIP1, AKR1C2, RHOC, AHSG, ZC3H12A, S100A7, ADGRE1, MICAL1, FCGBP, NRCAM, PLVAP, DNAJB4, ZNF589, NPRL2, IKBKE, MAP1LC3B, ABAT, KLF10, PADI2, ALDOA, RTN2, APOB, RRP12,
PLK3, COL11A1, PER1, MRC2, SP110, TWIST1, SCUBE2, REG1A, VCAN, COL6A2, ENO3, NOTCH1, PLLP, KRT18, OXA1L, RFTN1, DMD, COX6A1, RHOF, DNAJB1, TPM2, AGRN, GYS1, DEFB1

Decreased expression (249):
CLU, MAP7, CXCL9, CCDC92, GATM, PCP4, RNASE1, CPB1, BEX1, SOX9, DKK1, ADGRG2, MATN2, LYZ, SERPINB9, QPCT, DACH1, ARNT2, ZW10, TIMP3, VCAM1, ALDH1A1, RNASE2, CCL2, AKAP8,
PRKACB, IDO1, BAMBI, MPZL2, ITGA6, CREG1, ZDHHC6, TBL1X, CASP2, ORC1, COMMD10, LXN, REEP1, TM9SF3, PRKAR2B, HACD3, TMEM255A, PPA2, C3orf52, FRZB, PCSK1, BPHL, TMEM176B, ACSL5, CPA3,
CDKN3, CLDND1, OLFM1, TPSAB1, DDX39A, TDP2, ACAT1, DENND2D, CPVL, PBX1, EPHX1, RGS13, NVL, BEX3, INSM1, FCER1A, PITPNC1, CCL19, PON3, SFTPC, TFEC, CXCL11, RWDD1, NRGN, MED21,
SOCS2, RCAN2, FEM1B, FBXO21, LDOC1, PDP1, GZMA, CNR1, TSPAN6, CD36, ADGRF5, TESC, SFTPB, CSF2RB, NPL, TCEAL9, PCSK6, APOBEC3G, MGP, CTSH, ADAM28, DNAJC12, GTPBP8, EXPH5, GLCE,
COL4A3, AGR2, GZMK, POLE2, CYP4B1, SSX2IP, RNF130, MCUB, TMSB15A, PRDX2, DNAJA3, CCR2, CHN2, APLP2, GPNMB, GNAS, TAC1, FOXF1, PAXIP1, FBXO5, SCARB2, HMGN5, HLA-DQB2, PLXNC1, KLHL9,
PLA2G7, SLC39A8, THAP12, ID4, ARHGAP29, EPCAM, PCK1, PBK, SLC16A4, OSBPL3, EIF1AX, CRTAP, CD1E, DCLK1, CD63, FGFR2, MAF, CST1, SELENOP, PLEKHF2, NR2F1, RAB32, GRB14, PIGB, PMP22,
SFTPA2, ING3, MYBL1, AP5M1, SFTPD, CTBP2, ATP5ME, KIF5B, TACSTD2, SRC, GPER1, NUSAP1, SERPINI1, IL18, KCNN2, RPRD1A, GTF2I, PDGFD, VDAC3, HGSNAT, STMN1, DBF4, CAMTA1, EXOC5, GRHPR,
ST3GAL5, PEX7, SRP9, MEST, TRAM1, DCK, ENSA, GNG10, THAP10, MTCL1, CANX, CYP2B6, CD8A, ISL1, KRCC1, CREB1, PRTN3, PDE4D, BMP6, RBBP7, CHI3L1, TXN, FIS1, DMBT1, CACNA2D2,
SLC3A1, PRPF40A, ITPR1, CD163, TAF9B, EEF1E1, CHMP3, PLEKHA5, ESR1, ERAP1, MRPS14, SPINK2, TRPM3, CREBZF, HNRNPA2B1, PDE4B, MS4A4A, CCNB2, SLC38A6, GPR88, MAN2A1, PTS, SLC47A1, EPS8, ATP8A2,
PCF11, IFT57, PHACTR2, NTS, ITGAE, TSPYL1, FLRT3, GINS1, ABHD10, SH3BGRL, TPRKB, MALL, ELANE, SHB, EZR, VIM, LUM, ASF1B, OSBPL10, RDX, RXYLT1, HS3ST1, PYROXD1, MCM9
